Organism: Homo sapiens
Source: Harmonizome dataset LINCS L1000 CMAP Signatures of Differentially Expressed Genes for Small Molecules
Set type: small molecule perturbation
Association: gene-small molecule associations by differential expression of gene following small molecule perturbation
Measurement: gene expression by L1000 assay

Increased expression (89):
IDI1, INPP1, DBI, GALNT7, CLDN10, APLP2, PDGFA, HECA, FGFR3, S100A7, MAP1LC3B, TACSTD2, NDRG1, APOA2, CRISP3, DUSP6, GSN, SESN1, CEP15, SSBP2, ATP6V1D, ZMYM2, MDK, TUBB2A, SDC2,
FNBP1, HES1, CPM, SPRY2, ATP2A2, RMND5A, IER5, INSIG1, ZDHHC11, KDM3A, MAPK13, H3-3B, MAN1A1, MYO6, CCP110, ATP10D, CDKN1A, MOSPD1, PBX3, MYB, TUBB2B, IRS2, TOB1, CBLB, KLF11,
GAL, PRKCD, MARK4, FZD7, TIPARP, ATF5, UCP2, CD24, RGCC, CITED2, DUSP10, PELI1, CALM1, YPEL5, PEG10, FOXO1, SLC1A1, STC1, MAP7, RORA, 1060P11.3, OPTN, RCAN1, TXNIP, ACTG2,
G0S2, CSNK2A2, MOAP1, DLK1, INSR, SRPX, ARHGDIB, CRYBG1, BTG1, PDCD4, FAM117A, KRT5, IGFBP2, CYP1B1

Decreased expression (51):
AKR1C1, AKR1C2, AKR1C3, ALDH3A1, BOP1, CCL2, CDCA4, CEMIP, CFLAR, CREB1, DICER1, EMG1, ENO1, EPHB2, GABPB1, GBP1, GPX2, ID1, IFRD2, IPO7, JCHAIN, JPT2, LDOC1, LYZ, MAT2A,
MLPH, MRPL15, MTHFD1, MYC, MYO5C, NBN, NEFL, NLE1, NOLC1, NRIP1, NUP62, PARP2, PCLAF, PON2, PRMT3, RIOX2, RPIA, SRGN, STC2, TCN1, TMEM230, TNC, TNFAIP2, TSEN2, UCK2,
ZFP36L1

Gene set: BRD-K19724398_-666_A549_6.0_h_10.0_um
